Gene list: GPR26 knockdown 96h HCC515
Species: Homo sapiens
Database: Enrichr library L1000 Kinase and GPCR Perturbations
Set type: genes differentially expressed after knockdown, knockout, mutation or overexpression of the named gene
Resource: https://clue.io/

Up-regulated or higher (300):
ACHE, ACLY, ADAR, ADGRA3, AFAP1, AGER, AIMP1, AKAP5, ALAD, ALOX5, AMDHD2, ANAPC13, ANKRD1, APOBEC1, ARFGEF2, ARK2N, ARL2BP, ASB7, ASIC3, ASMT, ASNS, ATG9A, ATP4A, ATP5F1A, ATP8A1,
ATXN2L, AVP, BECN1, BICC1, BLVRA, BORA, BRAF, BTN3A2, BTRC, CABP2, CABYR, CALM2, CAV3, CAVIN3, CBARP, CCDC7, CCDC88C, CCL25, CCNL2, CDK5R2, CDKL2, CDKN2D, CELSR1, CENPE, CFAP70,
CHPF2, CHUK, CPAP, CPNE6, CR1, CRYAB, CRYGC, CSF2RA, CSN1S1, CSNK1G1, CTLA4, CYP2B6, DNAAF1, DNAJC24, DNM1, DSG2, DSN1, DTX2, DUS2, DYRK1A, ECPAS, EEF1A1, EFR3B, EIF3B, EIF3F,
ELOB, ELP6, ENTREP3, EPB41L1, EPS15L1, ERCC3, ESRRB, FAIM, FAM120A, FAM124B, FAM162A, FBXO2, FBXO22, FBXW2, FDFT1, FGD2, FGF20, FKBP1A, FNDC4, FOCAD, GAL3ST1, GATD3, GID4, GML, GPR6,
GRTP1, GSN-AS1, GSPT1, GSS, GSTT1, GTF2H2B, GUCA1A, H1-1, HACD2, HCK, HHAT, HLA-DMA, HMGB1, HNF1A, HNRNPA1, HNRNPH2, HNRNPM, HOXA7, HOXB3, HOXB6, HR, HSD3B2, HTR7, HTR7P1, ICA1,
IFT52, IL33R, IRX5, KCNA6, KCNC4, KCNK1, KEL, KIF3C, KLC2, KLHL21, KLK15, KPTN, LAMTOR5, LHX5, LPCAT4, LRRC36, LRRC42, LSS, LTC4S, LXN, MAN1A2, MAP3K13, MAP3K5, MAPK4, MATN4,
MBD5, MCAM, MCAT, MEF2A, MGA, MIEF1, MIOS, MIP, MKRN2, MMP7, MRPL3, MTHFS, MTMR8, MYH15, MYH3, MYT1L, MZF1, NAAA, NBN, NCK2, NEDD8, NKX2-2, NKX2-8, NOL4, NPAS1,
NPIPA1, NPR3, NPY6RP, ODF2, OLFML1, OR10C1, ORC4, OTOF, PAM, PART1, PHF21A, PHLDA3, PIGT, PIK3C2G, PIP4K2B, PLEKHH3, PLPPR2, PODXL2, POLL, POLR2B, POPDC3, PPP1CA, PPP1R2C, PPP2R5B, PPP4R4,
PRB1, PSMC5, PSMC6, PTBP1, PTPN1, PUM3, QTGAL, RAB6A, RAD17, RARB, RASAL2, RASGRF1, RASGRP2, RBBP4, RBMS3, RBP4, RDH11, RFX7, RGS14, RHBDF2, RIGI, RNASEH2B, ROR1, RPE65, RPL13,
RPL15, RPL39L, RPL9, RPLP0, RPS10, RPS18, RPS2, RPS24, RPS29, RRAD, RTF1, SACK1E, SAFB, SARDH, SCFD1, SCNN1B, SCRN3, SDHD, SDK2, SEMA3B, SH3BP2, SIRPG, SLC12A3, SLC15A1, SLC25A14,
SLC44A1, SLC5A7, SLIT3, SMARCA4, SMG8, SND1, SNF8, SNX11, SP2, SRC, ST3GAL2, SYPL1, SYT2, TAF4, TAF9B, TBL1Y, TFCP2L1, TFDP1, TFDP3, TIMP4, TJP3, TLX3, TMCO1, TMPRSS5, TNR,
TNXB, TP73, TPT1, TRADD, TRIP13, TTC39A, TTLL5, TYK2, UFL1, UQCR10, USP11, USP34, USP6NL, VAV1, WAPL, WDR83OS, WNT1, WNT11, WNT8B, ZC3H7A, ZIC4, ZNF177, ZNF23, ZNF614, ZPR1P1

Down-regulated or lower (300):
IAPP, MEFV, F10, SMPD2, OR1E1, MT1X, UGGT2, ASPSCR1, VAC14, LOC100294145, RMDN3, GPR85, HAUS3, C1QL1, CYP2C8, POU6F1, NDE1, CNKSR2, FUBP1, UBE2O, GPR22, RPL12, PNP, NDST3, GTPBP10,
KALRN, OR7E24, ZNF440, C8A, KDM4A, YPEL1, INTS11, CCHCR1, ZNF225, ADAM9, CATSPERB, ADAM3A, F9, MC3R, CYP3A43, STC2, ZNF205-AS1, KIAA1614, RAPGEF3, FEM1C, NBAS, RPL19, PPP1R10, B9D2, COL19A1,
IL19, ZFYVE9, S100A5, OPN1SW, RPS16, TRMT9B, NDUFA9, TP53BP2, AFM, ABHD8, LCAT, BST2, SMARCA5, CCL16, PXMP4, HEMK1, OR2F2, DOC2B, PHF10, MTCL2, GRAP, DIABLO, SMIM2, POU1F1, ACOT13,
EPHA5, IFT27, RFC2, OSM, RPL32, MAIP1, HCN4, HAUS4, DNAAF5, CYP3A7, RHAG, CSRNP2, ZNF80, CNOT8, ADRA1A, TXNL1, LOC157562, CAPN10, SLC5A5, FANCG, RRP8, SLC23A2, ZBTB33, IMPG1, DGKG,
CDH9, RCC1L, WRNIP1, TNFRSF21, TNFSF12, C9ORF38, UBN1, TRIT1, PCDHGA11, CPSF4, ABCC9, TNP2, LINC01963, FUT9, TIMELESS, MT1G, MINAR1, ZNF692, TAS2R4, ZNF232, RBMY2FP, PSMD4, TMEM258, NDST4, SP3P,
TCP10L3, KCNB1, PEX14, GC, GEMIN4, ARC, CRLF2, MTFR1, DDX23, DRICH1, MRPL2, HTRA1, PDS5B, MTAP, BTN2A2, PP14571, G6PC1, SLC66A2, PPEF2, YIPF3, PYCR3, ZBTB6, FCHSD2, DIAPH2-AS1, IFNG,
INHBE, SNIP1, CDC14B, MAGEB4, IRF3, EVI2A, PDP1, GLRA1, CD5L, SIM1, CADM3, RNASEH2A, CDK13, TRMT13, ZNF446, NCLN, COL5A3, ZNF3, HRK, NAA15, MORC2, CCL1, FAABTP, LRAT, UBA6,
UGT2A3, G6PC2, CERNA1, PLA2G2D, IFNA4, THNSL1, GINS1, PLEKHA5, SERPINF2, RRH, UNC5C, MAGEC3, CCNT1, INSRR, MT4, HABP4, PRDM9, GORASP2, PSG11, IL36R, ICE1, GRIK2, PITPNM3, DNM1L, TRIM48,
GEMIN8, AGPAT3, CDH12, PAX3, WSB1, TTLL4, CDC45, HOXD10, MS4A5, ADRA1B, ICOSLG, CILK1, ROBO3, BCAS2, FCN2, PIK3R5, CSNK2A2, GPATCH4, PKD2L2, TNFRSF4, SIRT4, CEP68, ZKSCAN3, GDF11, GMEB1,
NCAPH, RS1, STAMBPL1, B3GALT5, ACRV1, SOX3, LY6G6E, RTL8A, RIPK4, CSN2, BPNT1, AKAP6, FLJ20712, PPP1R37, MTERF1, PBXIP1, FASTK, RAB7A, BFSP1, RPL5, LYZL6, OSBP, OR7A10, RPS12, KRIT1,
MED31, PCDHGB6, TRAIP, GLE1, UGT2B15, KCNJ9, SEC14L1, SCNN1D, PPP2CB, HDAC4, NGDN, ARID5A, SEMG2, PON1, EXT2, NAT9, THEM6, OR3A1, TRAF2, COPZ1, ERLIN2, HLA-A, SHB, SLC16A3, HINFP,
CYP2C9, THPO, TNK1, CEACAM21, TAF7, IL9, TTLL7, MTMR1, POU2F3, PIDD1, PAWR, QPCTL, TBL2, PLEKHM2, RPL13P5, CCDC30, FAM86B1, WBP11, NSD3, ERCC1, DNAH2, SMG9, ELOA2, OR1F2P, HSPA1L
